# GSE188599 1 V 10 RESOLVIN E1 MOUSE

Organism: Mus musculus
Source: Enrichr library RummaGEO DrugPerturbations 2025
Set type: genes differentially expressed after treatment with a drug or compound
Resource: https://rummageo.com/

Up-regulated or higher (245):
Aatk, Abcb9, Abcc3, Abcd1, Accs, Acot11, Acsm5, Acss3, Adgrv1, Adissp, Adora1, Adra1d, Agxt2, Ampd1, Ankrd40cl, Antxr2, Aox1, Arhgef9, Atg4a, B4galnt3, Barhl1, Barx2, Bmerb1, Ca7, Capn1,
Cc2d2a, Ccdc17, Ccdc171, Ccdc66, Ccng1, Cct6b, Cdcp1, Cdin1, Cebpe, Cenpm, Cep57l1, Cep78, Cfd, Chadl, Chchd6, Chi3l1, Chpt1, Clstn3, Cltrn, Coxfa4l2, Cpeb1, Crybg2, Cryz, Ctso, Cyb561,
Dcaf4, Dck, Dennd2d, Dglucy, Dhx58, Dio1, Dnai3, Dnhd1, Dpf3, DYNLT2, Eda2r, Ell3, Endod1, Engase, Entpd5, Ephx1, Epm2a, Ermp1, Extl1, Fam241b, Fbxo40, Fbxw9, Fgf9, Fitm1, Fuca2,
Gal3st1, Gngt1, Gpat3, Gpc1, Gpr39, Gprasp3, Grin3b, Gyg1, Hadh, Hao2, Hdgfl2, Hexa, Hexb, Hjurp, Hoga1, Hsd17b10, Htatip2, Ildr2, Insl6, Kcnn1, Kdm1b, KHDC3L, Klhl5, Krt8, Lcn2,
Ldhd, Lgals1, Lonp2, Lrit1, Lrp11, Lrrc61, Lrrcc1, Lyplal1, Lyrm9, Mansc4, Mas1, Mcm2, Mgmt, Mgst3, Mogat1, Mogat2, Mpped2, Mras, Mterf2, Myom3, Nalf2, Ncmap, Nme4, Nmnat3, Nphp1,
Nptx1, Nqo1, Nt5e, Ntpcr, Ntrk1, Odad3, Odf2l, Osbpl5, Parp10, Parp3, Pdlim2, Pdxp, Pdzrn3, Ggt1, Phldb2, Pi16, Pkp3, Pla2g15, Plgrkt, Plp1, Plscr2, Pmm1, Pnldc1, Pomk, Pou1f1,
Pou2af2, Pparg, Prkdc, Prrx1, Psd4, Ptges, R3hdml, Rab11fip5, Rab23, Rad51b, Rap1gap, Rasa3, Rcan2, Recql4, Rgr, Rgs12, Rnf152, Rogdi, Rpgrip1, Rps6ka4, Rpusd1, Rsph4a, Rtn4ip1, Rxrg, S100a10,
Sack1f, Samd9l, Scai, Cd36, Sema5b, Sh3bp2, Shisa8, Siral2, Slc12a7, Slc12a9, Slc13a3, Slc13a4, Slc19a1, Slc22a15, Slc22a4, Slc25a10, Gda, Slc25a35, Slc25a40, Slc50a1, Slc67a2, Smpd3, Snai2, Snapin, Spns2,
Stap1, Steap3, Stimate, Stmp1, Stoml1, Stxbp6, Suclg2, Sugct, Sytl4, Taf1b, Tafa5, Tatdn3, Tbc1d19, Tcp11l1, Tert, Them6, Themis, Thnsl1, Tmem237, Tmem98, Tnfrsf19, Tnfsf10, Top1mt, Tpm2, Treh,
Trem2, Trib3, Trim14, Tsc22d1, Tsen2, Ttc7, Ttc8, Ube2e2, Uck1, Unc119, Vldlr, Vnn1, Vps9d1, Vti1a, Wfdc2, Wnt5b, Wscd2, Zc3h6, Zfp608, Zfp786

Down-regulated or lower (229):
Abcb1b, Ablim3, Abtb2, Acmsd, Acsl1, Acsl4, Adam2, Adcy1, Adgrf1, Aff4, Ahsg, Ankrd33b, Aoc2, Apom, Arhgap42, Arl8b, Armh4, Atg16l2, Atp2a2, Atrn, Avil, Avpr1a, Bag3, Bcl3, Brap,
Bst2, Bud13, C6, Cabyr, Camk1d, Cbfb, Cebpg, Cfap20dc, Chordc1, Chp1, Chrna2, Chrna4, Cib3, Cln8, Clpx, Cmklr1, Cmtm6, Cntf, Col11a2, Col20a1, Cpeb4, Cps1, Crem, Crybg3, Dbi,
Dcaf10, Ddc, Ddx3x, Dennd2b, Dnaja4, Dnd1, Dynll1, E2f8, Eci2, Egfr, Ehhadh, Elovl2, Elovl3, Elovl6, Enpep, Epop, Etv6, Fabp5, Fads1, Fads2, Fads3, Fam222a, Fbxl22, Fbxo30, Foxa3,
Fzr1, Gabbr2, Gcnt4, Gm2a, Got1, Gpat4, Grem2, Grm8, Gys2, Hamp, Heca, Hexim1, Hip1r, Hnf4a, Hsbp1l1, Hsdl2, Hsp90aa1, Hsp90ab1, Hspa2, Hspa8, Hsph1, Id2, Igfbp6, Ikzf4, Il17ra,
Ints6, Itih2, Itih5, Kctd15, Kng1, Kyat3, Kynu, Larp1, Lepr, Lifr, Lrp2bp, Lrtm3, Lvrn, Maged1, Gck, Marf1, Mavs, Mbd1, Mef2d, Mpp4, Mroh6, Muc16, Nadk, Nectin2, Nedd4l,
Nhsl1, Nlrp12, Nop58, Nrn1, Nrp1, Nsd3, Onecut1, P2ry1, Pah, Pcf11, Pdia5, Pdzk1ip1, Peg10, Pglyrp2, Phf8, Pitx3, Pkhd1l1, Plcxd2, Ppat, Ppm1d, Ppp1r10, Prpf6, Prss53, Psip1, Psma1,
Rapgef4, Raph1, Rassf3, Rbm14, Rbms1, Reps1, Rgs3, Rnf145, Rpl10a, Rpl23, Rpl27a, Rps28, Rrs1, Scamp1, Serpinf1, Sfpq, Sh2b2, Shb, Slc10a5, Slc13a2, Slc16a10, Slc22a13, Slc25a22, Slc25a30, SLC35E2B,
Slc39a12, Slc39a6, Slc4a1, Slc5a3, Slco2a1, Smad9, Snap29, Snip1, Snx25, Socs2, Spata22, Spns1, Spock2, Srd5a1, Srgap3, Srrm4, St3gal1, St3gal5, Stip1, Stk40, Taf2, Tbc1d8, Tcp11l2, Tent5a, Tff3,
Thap2, Tm7sf2, Tmem266, Tmem50b, Tmtc2, Tra2a, Trim8, Tshz1, Tspyl4, Ttc39b, Ttll8, Ttpal, U2af1, Ugcg, Ulk2, Upk3b, Usp6nl, Wbp1l, Wnk4, Wrnip1, Zfp445, Zfp689, Zfp750, Zfpm1, ZNF189,
ZNF221, ZNF623, ZNF804B, Zpr1

Study: GSE188599
